# LJP005 HEPG2 24H-NVP-BEZ235-3.33

Organism: Homo sapiens
Source: Enrichr library LINCS L1000 Chem Pert
Set type: genes differentially expressed after treatment with a drug or compound
Resource: https://clue.io/

Up-regulated or higher (99):
- IGFBP1 (insulin like growth factor binding protein 1)
- PIK3IP1 (phosphoinositide-3-kinase interacting protein 1)
- CP (ceruloplasmin)
- HSD17B11 (hydroxysteroid 17-beta dehydrogenase 11)
- MAP1LC3B (microtubule associated protein 1 light chain 3 beta)
- PTTG1IP (PTTG1 interacting protein)
- MGLL (monoglyceride lipase)
- PTGS1 (prostaglandin-endoperoxide synthase 1)
- PLCB4 (phospholipase C beta 4)
- CXCR4 (C-X-C motif chemokine receptor 4)
- CD55 (CD55 molecule (Cromer blood group))
- DARS1 (aspartyl-tRNA synthetase 1)
- FAM13A (family with sequence similarity 13 member A)
- CEMIP (cell migration inducing hyaluronidase 1)
- EPAS1 (endothelial PAS domain protein 1)
- WDR45 (WD repeat domain 45)
- FST (follistatin)
- INPP1 (inositol polyphosphate-1-phosphatase)
- N4BP2L1 (NEDD4 binding protein 2 like 1)
- MTUS1 (microtubule associated scaffold protein 1)
- SNHG32 (small nucleolar RNA host gene 32)
- RELN (reelin)
- PXDC1 (PX domain containing 1)
- COL11A1 (collagen type XI alpha 1 chain)
- CYP4B1 (cytochrome P450 family 4 subfamily B member 1)
- TMEM135 (transmembrane protein 135)
- NPC1 (NPC intracellular cholesterol transporter 1)
- TGFBR2 (transforming growth factor beta receptor 2)
- FOXO4 (forkhead box O4)
- NR4A2 (nuclear receptor subfamily 4 group A member 2)
- ATP9A (ATPase phospholipid transporting 9A)
- DDIT3 (DNA damage inducible transcript 3)
- TBC1D4 (TBC1 domain family member 4)
- GSDMB (gasdermin B)
- PERP (p53 apoptosis effector related to PMP22)
- TM4SF1 (transmembrane 4 L six family member 1)
- ERBB3 (erb-b2 receptor tyrosine kinase 3)
- PVALB (parvalbumin)
- DUSP6 (dual specificity phosphatase 6)
- TFPI (tissue factor pathway inhibitor)
- SPATA20 (spermatogenesis associated 20)
- MAFF (MAF bZIP transcription factor F)
- BTG1 (BTG anti-proliferation factor 1)
- GABARAPL1 (GABA type A receptor associated protein like 1)
- GLS (glutaminase)
- RNASE1 (ribonuclease A family member 1, pancreatic)
- RUFY3 (RUN and FYVE domain containing 3)
- TSPAN4 (tetraspanin 4)
- PHACTR2 (phosphatase and actin regulator 2)
- NT5E (5'-nucleotidase ecto)
- N4BP2L2 (NEDD4 binding protein 2 like 2)
- CHN1 (chimerin 1)
- TIMP3 (TIMP metallopeptidase inhibitor 3)
- STK39 (serine/threonine kinase 39)
- ABCC3 (ATP binding cassette subfamily C member 3)
- RIOK3 (RIO kinase 3)
- CLEC2B (C-type lectin domain family 2 member B)
- LIMCH1 (LIM and calponin homology domains 1)
- S100P (S100 calcium binding protein P)
- RB1CC1 (RB1 inducible coiled-coil 1)
- TMC5 (transmembrane channel like 5)
- GCNT3 (glucosaminyl (N-acetyl) transferase 3, mucin type)
- SLC38A2 (solute carrier family 38 member 2)
- SQSTM1 (sequestosome 1)
- KLHL24 (kelch like family member 24)
- ABCA1 (ATP binding cassette subfamily A member 1)
- MAF (MAF bZIP transcription factor)
- DAB2 (DAB adaptor protein 2)
- CTSA (cathepsin A)
- TM4SF20 (transmembrane 4 L six family member 20)
- GOLGA8A (golgin A8 family member A)
- HTATIP2 (HIV-1 Tat interactive protein 2)
- CDC42BPA (CDC42 binding protein kinase alpha)
- RGS16 (regulator of G protein signaling 16)
- PRNP (prion protein (Kanno blood group))
- ABCG1 (ATP binding cassette subfamily G member 1)
- CBLB (Cbl proto-oncogene B)
- SERPINB1 (serpin family B member 1)
- MET (MET proto-oncogene, receptor tyrosine kinase)
- FRMD4B (FERM domain containing 4B)
- ANXA4 (annexin A4)
- VEGFC (vascular endothelial growth factor C)
- DDX17 (DEAD-box helicase 17)
- VAT1 (vesicle amine transport 1)
- PROM1 (prominin 1)
- RHOF (ras homolog family member F, filopodia associated)
- BDH1 (3-hydroxybutyrate dehydrogenase 1)
- GPX3 (glutathione peroxidase 3)
- YBX3 (Y-box binding protein 3)
- H2AC6 (H2A clustered histone 6)
- NDRG1 (N-myc downstream regulated 1)
- CSGALNACT1 (chondroitin sulfate N-acetylgalactosaminyltransferase 1)
- CTDSP2 (CTD small phosphatase 2)
- CCN2 (cellular communication network factor 2)
- TCF4 (transcription factor 4)
- LGALS8 (galectin 8)
- POLD4 (DNA polymerase delta 4, accessory subunit)
- CD44 (CD44 molecule (IN blood group))
- LY75 (lymphocyte antigen 75)

Down-regulated or lower (167):
CENPE, LUM, NEIL3, TMEM97, YKT6, S100A10, FGFR3, VRK1, PRC1, DHFR, OLFM1, CDCA4, TPBG, COPS7A, MCM2, BARD1, GINS2, GINS1, CENPF, PTTG1, HMMR, NUDT1, PCLAF, CHEK2, FEN1,
MYBL1, SPC25, SFRP1, KIF20A, CDC20, HMOX1, OIP5, GLIPR1, MCM5, MAFB, RFC4, DLGAP5, COL3A1, CETN2, MAD2L1, KIF23, PLK1, ESR1, ATAD2, MGP, SMC2, TLE1, RPA3, MCM3, CRABP2,
MCM10, CDKN3, DDIT4, CENPU, TK1, RRM1, IGFBP2, POLE2, CRK, PBK, DSCC1, CD24, SMC4, CDK2, FOXM1, TMEM14A, JCHAIN, LMNB1, EZH2, CA2, CDC6, MYBL2, KIF11, HBB, UBE2S,
HJURP, CDC25A, BIRC5, ACSL1, TOP2A, KIF18B, RMI1, DBF4, IGFBP5, RFC5, BRCA1, CEP15, COL1A2, MCM4, ASPM, CDC7, MCAM, FANCI, FABP5, CA12, RFC3, HAT1, IGL, CKS2, MCM6,
PRKCB, CCNA2, MKI67, MYCBP, NCAPG2, H2AX, DUT, HMGB2, RACGAP1, CADM1, AURKA, RPA1, CCND2, SKP2, ACAT2, SERPINA1, COL1A1, NPY1R, VCAN, NAT1, AURKB, ZWINT, NCAPG, UNG, SERPINA3,
CDCA3, CXCL12, AK4, BUB1, TRIP13, GTSE1, RNASEH2A, STMN1, UBE2C, KIF15, SIVA1, CDK1, DEPDC1, GALNT3, TNC, SMAD1, SHCBP1, TMEM47, ASF1B, CDCA8, NEK2, NUSAP1, RAD51, GAL, LTF,
CENPA, RRM2, SUV39H1, RAD23B, UCHL1, CCNB2, S100A8, CEP55, EXO1, TPX2, PDIA4, DTL, ZDHHC6, KIF4A, HILPDA, LIG1, PLK4
